# MFF

Organism: Homo sapiens
Source: CM4AI KOLF21J CRISPRi Gene Perturbation Atlas, Harmonizome

Up-regulated genes (229):
ACKR1, ADAM29, ADGB, ADGRA1, ADGRE3, ADGRG1, ADH1A, ADRA1D, ALG10B, ALG2, AMDHD1, ANKLE2, ANKRD2, ANKRD55, ARHGAP20, ARHGDIB, ARX, ASAH2, ASB5, ATP2B4, AWAT2, BOLL, BTC, C10orf62, CACNA1I,
CACNG1, CAPN9, CARNS1, CCDC149, CCDC197, CCN3, CFAP263, CHST5, CIAO3, CPED1, CRYBB2, CSAG2, CXCL1, DACH1, DCAF4L1, DEFB108B, DEFB134, DNAH8, DPPA3, DQX1, DSG1, DSPP, ERVFRD-1, ETV7, F2,
FAM153A, FCGR3A, FGF18, FGF21, FOXA2, FOXP3, FRG2C, FXYD2, FXYD4, FYB1, GAD1, GALR3, GATA4, GCM1, GDF9, GFAP, GFRA3, GGT1, GHRH, GNG13, GNRH2, GP6, GPRC5A, H1-1, H4C14,
HAPSTR2, HBG2, HES7, HROB, HSPB9, HTR3D, HTRA4, HUS1B, IFNK, IGFL4, IGSF6, IL12A, IL12B, IL17B, IL5, IL9R, INTS7, ITGAD, ITGAL, ITGB7, ITIH2, IZUMO4, JAKMIP1, KASH5, KATNB1,
KCNH3, KCNN4, KCNV1, KIAA1755, KL, KLHL4, KNG1, KRT86, KY, LAMB4, LILRB4, LMX1B, LOC112694756, LRRC61, LRRC63, LTF, LY6G6D, MACROD2, MAP3K19, MGAT4D, MINDY4B, MISFA, MMP20, MS4A13, MS4A15,
MYO1A, NFKBIA, NLRP4, NLRP9, NOX1, NTRK1, NUDT13, ODF1, OPRK1, OR13A1, OR2AJ1, OR2L2, OR2T8, OR52P1, OTOP1, OXGR1, PABIR1, PARVG, PCDHB12, PCF11, PCK1, PDE6G, PDXP, PDZD2, PECAM1,
PGA5, PIK3C2B, PLA2G5, PLCZ1, PLGLB1, PLIN4, PNLIPRP1, PNMA8C, PODN, POU2AF1, PPDPFL, PPP1R9A, PPRC1, PPY, PRKN, PRR22, PRR23A, PRR29, PSKH2, PTCHD1, RAPGEF5, RBFOX1, RFK, RFPL3, RGS4,
RLN1, RRAS2, RTP3, SAFB2, SCN2B, SELENON, SEMA5B, SERPINA5, SERTM2, SLA2, SLC12A9, SLC22A10, SLC34A1, SMIM22, SMIM35, SMIM39, SMLR1, SOAT2, SP100, SPAG11B, SPATS1, SPEF1, SPINK13, SPSB4, STYXL2,
SYCP1, TACSTD2, TDRD1, TECRL, TEKT2, TEX26, TGM5, TMCO5A, TMEM121, TMPRSS12, TRADD, TRIM15, TSACC, TXNDC8, UBE2Q2, UGGT1, UTS2R, VCX, WNT4, XK, YY2, ZAN, ZAR1L, ZC3H11A, ZC3H12D,
ZMYND15, ZNF462, ZNF596, ZNF680
